Silenced gene: GRHL2
Species: Homo sapiens
Database: CM4AI KOLF21J CRISPRi Gene Perturbation Atlas, Harmonizome

Up-regulated genes (275):
A1CF, AARD, ADH1B, ADPRS, ADRA1B, AKR1C2, AKR7L, ALOXE3, APOBEC3H, APOC2, APOL1, AQP1, ARR3, ASIC5, ATOH8, BMP3, BTC, BTLA, C16orf54, C18orf63, C1orf105, C1orf35, C1orf87, C1QL2, C3orf22,
C9orf152, C9orf57, CA5A, CACHD1, CACNB3, CALHM1, CCDC17, CCDC195, CCDC57, CD274, CD8B2, CDH2, CDH4, CDH5, CDX2, CEMP1, CEP78, CERKL, CFAP45, CFAP53, CHI3L1, CHIT1, CHRM1, CHRM4, CHRNA6,
CLDN15, CLN6, CNDP1, COG3, CPHXL, CPNE8, CPSF4L, CRYAA, CRYBB2, CTAGE9, CTRB1, CUL4B, CXCL14, CYBB, CYP3A43, CYSLTR1, DCAF4L1, DDX4, DGLUCY, DLK1, DLX3, DLX5, DLX6, DNAJC14, DOK7,
DPPA4, EDDM3A, EPHB3, ERAP2, EXTL3, FBLN7, FBXO38, FBXO47, FGF7, FIBIN, FPR2, FUT3, FUT6, GABRB3, GABRG1, GADL1, GALR3, GATA4, GFRA2, GLYATL1B, GOLGA8M, GPD1, GPR12, GPR34, GPR4,
GPR61, GRIN3A, GRXCR2, GSC, GSTM5, GTF2A1L, GYPB, HCST, HKDC1, HMX3, HOOK2, HOPX, HSPA12A, HTR1E, HTR2C, HTR3C, IGIP, IL5, ISL1, ITIH1, ITIH5, ITK, JCHAIN, KCNH5, KCNJ15,
KCNJ5, KCNK4, KLHL1, LAMP5, LBR, LGR5, LITAF, LOC122455340, LRAT, LRRC15, LRRC72, MAB21L1, MAMDC4, MAP1B, MBD3L3, METTL25, MGP, MKRN3, MMP20, MT3, MYLK2, NAA11, NAA50, NELFE, NMUR1,
NOL4L, NPIPB8, NSA2, NTRK1, NTRK2, NUDT4, NYAP2, OLIG1, OPN5, OR2J1, OR2T8, OR9Q1, OSGIN1, OTOF, OTUD7B, OVOL1, PAX3, PAX6, PCDHA3, PCDHB14, PDZRN4, PGC, PIWIL3, PLA2G12B, PLCH2,
PLPP4, PNOC, PODNL1, POF1B, PPBP, PPP2R5D, PRDX5, PRICKLE4, PROX2, PRR23A, PRSS55, PTH1R, PTK6, RAB11FIP4, RBBP8NL, RBM24, RFPL3, RFTN2, RNF38, RNF6, RNFT2, RSPH10B, RTL6, RUNDC3B, S100A1,
S100G, SET, SHE, SIRPB1, SIX1, SIX6, SLC11A1, SLC12A3, SLC17A1, SLC22A23, SLC22A25, SLC2A4, SLC36A3, SLC39A4, SLC49A3, SLC6A4, SLCO1B3, SLITRK4, SMC5, SMG6, SMLR1, SPHKAP, SPRED2, SPTBN1, SRD5A2,
SREBF2, SRRM5, SRRT, ST3GAL3, STARD7, STMN2, STX16, SYNE3, SYSRN, SYT8, TAF9B, TANGO6, TARDBP, TAS2R13, TAS2R46, TCAP, TCF7L2, TENM2, TFAP2A, TGM6, THEMIS, TJP1, TLE7, TMEM45A, TMIGD3,
TMPRSS12, TPPP2, TPRX1, TREX2, TRHR, TRIM31, TRIM6, TRIM74, TSPAN19, UNC93A, USP6, VCAN, VIM, VPREB3, VTN, WDR76, WFDC6, WNT2, WNT9B, YKT6, ZIC4, ZNF19, ZNF25, ZNF266, ZNF441
